Organism: Homo sapiens
Source: Enrichr library LINCS L1000 Chem Pert
Set type: genes differentially expressed after treatment with a drug or compound
Resource: https://clue.io/

Up-regulated or higher (102):
- ABHD4 (abhydrolase domain containing 4, N-acyl phospholipase B)
- ACAA1 (acetyl-CoA acyltransferase 1)
- ACAT2 (acetyl-CoA acetyltransferase 2)
- ACLY (ATP citrate lyase)
- ADD3 (adducin 3)
- AKR1C1 (aldo-keto reductase family 1 member C1)
- AKR1C2 (aldo-keto reductase family 1 member C2)
- AKR1C3 (aldo-keto reductase family 1 member C3)
- ALCAM (activated leukocyte cell adhesion molecule)
- ALDH1A1 (aldehyde dehydrogenase 1 family member A1)
- ALDH2 (aldehyde dehydrogenase 2 family member)
- ALDH5A1 (aldehyde dehydrogenase 5 family member A1)
- ALDOC (aldolase, fructose-bisphosphate C)
- AMACR (alpha-methylacyl-CoA racemase)
- APOE (apolipoprotein E)
- ASAH1 (N-acylsphingosine amidohydrolase 1)
- AUH (AU RNA binding methylglutaconyl-CoA hydratase)
- BBX (BBX high mobility group box domain containing)
- C14orf132 (chromosome 14 open reading frame 132)
- CAT (catalase)
- CCNG1 (cyclin G1)
- CCNG2 (cyclin G2)
- CERS6 (ceramide synthase 6)
- CES1 (carboxylesterase 1)
- CSTA (cystatin A)
- CSTB (cystatin B)
- CYTH1 (cytohesin 1)
- DDIT4 (DNA damage inducible transcript 4)
- DHCR24 (24-dehydrocholesterol reductase)
- DHCR7 (7-dehydrocholesterol reductase)
- DHRS7 (dehydrogenase/reductase 7)
- EBP (EBP cholestenol delta-isomerase)
- ELOVL6 (ELOVL fatty acid elongase 6)
- EPHX1 (epoxide hydrolase 1)
- FADS1 (fatty acid desaturase 1)
- FADS2 (fatty acid desaturase 2)
- FDFT1 (farnesyl-diphosphate farnesyltransferase 1)
- FDPS (farnesyl diphosphate synthase)
- FNBP1 (formin binding protein 1)
- FOXN3 (forkhead box N3)
- FOXO4 (forkhead box O4)
- FTH1 (ferritin heavy chain 1)
- GLUL (glutamate-ammonia ligase)
- GM2A (ganglioside GM2 activator)
- GPNMB (glycoprotein nmb)
- GSTA4 (glutathione S-transferase alpha 4)
- H2AC6 (H2A clustered histone 6)
- HECA (HECA ribonucleoprotein granule regulator)
- HLA-B (major histocompatibility complex, class I, B)
- HLA-C (major histocompatibility complex, class I, C)
- HMGCR (3-hydroxy-3-methylglutaryl-CoA reductase)
- HMGCS1 (3-hydroxy-3-methylglutaryl-CoA synthase 1)
- HMOX1 (heme oxygenase 1)
- HOXA5 (homeobox A5)
- HPGD (15-hydroxyprostaglandin dehydrogenase)
- HSDL2 (hydroxysteroid dehydrogenase like 2)
- ID2 (inhibitor of DNA binding 2)
- IDI1 (isopentenyl-diphosphate delta isomerase 1)
- LIPA (lipase A, lysosomal acid type)
- LSS (lanosterol synthase)
- MAOA (monoamine oxidase A)
- MEGF9 (multiple EGF like domains 9)
- MSMO1 (methylsterol monooxygenase 1)
- MXI1 (MAX interactor 1, dimerization protein)
- MXRA7 (matrix remodeling associated 7)
- MYO10 (myosin X)
- NBR1 (NBR1 autophagy cargo receptor)
- NSDHL (NAD(P) dependent 3-beta-hydroxysteroid dehydrogenase NSDHL)
- NUPR1 (nuclear protein 1, transcriptional regulator)
- ORAI3 (ORAI calcium release-activated calcium modulator 3)
- PGD (phosphogluconate dehydrogenase)
- PHGDH (phosphoglycerate dehydrogenase)
- PIK3R1 (phosphoinositide-3-kinase regulatory subunit 1)
- PLPP3 (phospholipid phosphatase 3)
- PNRC1 (proline rich nuclear receptor coactivator 1)
- PSMB8 (proteasome 20S subunit beta 8)
- PSPH (phosphoserine phosphatase)
- PTCH1 (patched 1)
- QPRT (quinolinate phosphoribosyltransferase)
- RAP1GAP (RAP1 GTPase activating protein)
- RDH11 (retinol dehydrogenase 11)
- SC5D (sterol-C5-desaturase)
- SCD (stearoyl-CoA desaturase)
- SCP2 (sterol carrier protein 2)
- SELENOP (selenoprotein P)
- SEMA3C (semaphorin 3C)
- SERINC5 (serine incorporator 5)
- SORBS3 (sorbin and SH3 domain containing 3)
- SQLE (squalene epoxidase)
- ST6GALNAC2 (ST6 N-acetylgalactosaminide alpha-2,6-sialyltransferase 2)
- STXBP1 (syntaxin binding protein 1)
- SULT1A1 (sulfotransferase family 1A member 1)
- SULT1A2 (sulfotransferase family 1A member 2)
- TCEA2 (transcription elongation factor A2)
- TKT (transketolase)
- TMEM97 (transmembrane protein 97)
- TMT1A (thiol methyltransferase 1A)
- TSKU (tsukushi, small leucine rich proteoglycan)
- UGDH (UDP-glucose 6-dehydrogenase)
- VAT1 (vesicle amine transport 1)
- YPEL5 (yippee like 5)
- ZSCAN18 (zinc finger and SCAN domain containing 18)

Down-regulated or lower (83):
- ADAM19 (ADAM metallopeptidase domain 19)
- AGPAT5 (1-acylglycerol-3-phosphate O-acyltransferase 5)
- AKAP12 (A-kinase anchoring protein 12)
- AQP3 (aquaporin 3 (Gill blood group))
- BIRC5 (baculoviral IAP repeat containing 5)
- BTG3 (BTG anti-proliferation factor 3)
- CALB1 (calbindin 1)
- CALU (calumenin)
- CAST (calpastatin)
- CCN1 (cellular communication network factor 1)
- CCN2 (cellular communication network factor 2)
- CDC25A (cell division cycle 25A)
- CDC42 (cell division cycle 42)
- CDK1 (cyclin dependent kinase 1)
- CLEC11A (C-type lectin domain containing 11A)
- CNR1 (cannabinoid receptor 1)
- COL1A1 (collagen type I alpha 1 chain)
- COL3A1 (collagen type III alpha 1 chain)
- COL5A1 (collagen type V alpha 1 chain)
- CPS1 (carbamoyl-phosphate synthase 1)
- CXCL10 (C-X-C motif chemokine ligand 10)
- CXCL11 (C-X-C motif chemokine ligand 11)
- CXCR4 (C-X-C motif chemokine receptor 4)
- DPT (dermatopontin)
- DUSP5 (dual specificity phosphatase 5)
- DUSP6 (dual specificity phosphatase 6)
- EGR2 (early growth response 2)
- EGR3 (early growth response 3)
- ENO1 (enolase 1)
- EPHA2 (EPH receptor A2)
- F2RL1 (F2R like trypsin receptor 1)
- FAM3C (FAM3 metabolism regulating signaling molecule C)
- FKBP11 (FKBP prolyl isomerase 11)
- FOSL1 (FOS like 1, AP-1 transcription factor subunit)
- GAL (galanin and GMAP prepropeptide)
- GBP1 (guanylate binding protein 1)
- GBP2 (guanylate binding protein 2)
- GRWD1 (glutamate rich WD repeat containing 1)
- HLA-DQB1 (major histocompatibility complex, class II, DQ beta 1)
- ICAM1 (intercellular adhesion molecule 1)
- IER3 (immediate early response 3)
- IFI44L (interferon induced protein 44 like)
- IGF1 (insulin like growth factor 1)
- ISG15 (ISG15 ubiquitin like modifier)
- KDELR3 (KDEL endoplasmic reticulum protein retention receptor 3)
- LIF (LIF interleukin 6 family cytokine)
- LMAN1 (lectin, mannose binding 1)
- LUM (lumican)
- MAFF (MAF bZIP transcription factor F)
- MT1E (metallothionein 1E)
- MYCBP (MYC binding protein)
- NNMT (nicotinamide N-methyltransferase)
- OAS2 (2'-5'-oligoadenylate synthetase 2)
- ODC1 (ornithine decarboxylase 1)
- PCSK1 (proprotein convertase subtilisin/kexin type 1)
- PDAP1 (PDGFA associated protein 1)
- PHLDA1 (pleckstrin homology like domain family A member 1)
- PHLDA2 (pleckstrin homology like domain family A member 2)
- PLK1 (polo like kinase 1)
- RND3 (Rho family GTPase 3)
- RRM2 (ribonucleotide reductase regulatory subunit M2)
- SELL (selectin L)
- SERPINE1 (serpin family E member 1)
- SLC16A3 (solute carrier family 16 member 3)
- SLC20A1 (solute carrier family 20 member 1)
- SLC25A32 (solute carrier family 25 member 32)
- SOX9 (SRY-box transcription factor 9)
- SPATS2L (spermatogenesis associated serine rich 2 like)
- SPTAN1 (spectrin alpha, non-erythrocytic 1)
- SRM (spermidine synthase)
- STAT1 (signal transducer and activator of transcription 1)
- TAGLN (transgelin)
- TAGLN2 (transgelin 2)
- TCIM (transcriptional and immune response regulator)
- TDO2 (tryptophan 2,3-dioxygenase)
- TFF1 (trefoil factor 1)
- THBS1 (thrombospondin 1)
- TNC (tenascin C)
- TNFRSF12A (TNF receptor superfamily member 12A)
- UBE2S (ubiquitin conjugating enzyme E2 S)
- VCAN (versican)
- WARS1 (tryptophanyl-tRNA synthetase 1)
- WWTR1 (WW domain containing transcription regulator 1)

Gene list: LJP005 HEPG2 24H-WH-4-025-10
